Gene set: GSE182680,GSE182683 10 V 3 DEXAMETHASONE HUMAN
Species: Homo sapiens
Database: Enrichr library RummaGEO DrugPerturbations 2025
Study: GSE182680, GSE182683
Set type: genes differentially expressed after treatment with a drug or compound
Resource: https://rummageo.com/

Up-regulated or higher (1865):
AAGAB, AAR2, AASDH, AATF, ABCC1, ABCC5, ABCF3, ABHD2, ABITRAM, ABLIM1, ABT1, ACAA1, ACAD11, ACAP1, ACD, ACIN1, ACOX3, ACSL1, ACSL5, ACSS1, ACSS2, ACTR10, ACTR2, ACTR3, ACTR8,
ADA, ADA2, ADAM10, ADAMTS1, ADAR, ADCY7, ADD1, ADD3, ADGRE5, ADGRG1, ADGRG5, ADH5, ADIPOR2, ADSS2, AFF1, AFTPH, AGBL2, AGER, AGL, AGPAT3, AHCYL1, AIMP1, AK4, AKAP13, AKR1B1,
ALAD, ALDH18A1, ALDH5A1, ALDOC, ALKBH8, ALOX5AP, AMPD3, AMZ2, ANAPC11, ANAPC16, ANAPC5, ANKMY2, ANKRA2, ANKRD10, ANKRD13A, ANKRD27, ANKRD28, ANKZF1, ANP32A, ANP32B, ANXA4, ANXA5, ANXA6, ANXA7, AP1G1,
AP1G2, AP2A2, AP2B1, AP2M1, AP2S1, AP3M1, APAF1, APBA2, APBB1IP, APEX1, APH1A, APH1B, API5, APLN, APOBEC3C, APOO, APPL2, AQP3, ARCN1, AREL1, ARFGAP3, ARFGEF2, ARHGAP19, ARHGAP30, ARHGDIB,
ARHGEF18, ARHGEF3, ARHGEF6, ARHGEF7, ARID4B, ARL2BP, ARL4C, ARL6IP1, ARL6IP4, ARL6IP5, ARMC7, ARMCX3, ARMH3, ARPC1A, ARPC2, ARPC3, ARPC4-TTLL3, ARPC5L, ARRDC3, ARSA, ASB8, ASF1A, ASIC1, ATG14, ATG2B,
ATG4A, ATMIN, ATOSA, ATP1A4, ATP1B3, ATP2B4, ATP2C1, ATP5F1A, ATP5F1B, ATP5F1C, ATP5F1E, ATP5MC3, ATP5MF-PTCD1, ATP5MJ, ATP5PB, ATP5PD, ATP5PO, ATP6AP2, ATP6V0D1, ATP6V1A, ATP6V1B2, ATP6V1C1, ATP6V1D, ATP6V1E1, ATP6V1H,
ATP8B3, ATPAF1, ATXN10, ATXN7L3, ATXN7L3B, AURKA, AZIN2, BAG1, BANF1, BAZ2A, BBOF1, BBS2, BBS4, BCAP31, BCL11B, BCL2, BCL2L11, BCL2L13, BCL7A, BDH2, BECN1, BET1L, BFAR, BICRAL, BIN1,
BIN2, BIRC5, BIVM, BKGD, BLCAP, BLMH, BLOC1S1, BMF, BMPR2, BNIP3, BOD1L1, BOLA1, BORA, BRD8, BRK1, BROX, BTG1, BTN3A2, BTN3A3, BUB1, BUB1B, BZW1, BZW2, C14orf119, C19orf12,
C1orf198, C20orf96, C3orf18, C6orf62, C6orf89, C8orf33, C9orf78, CALCOCO1, CALM1, CALM2, CALM3, CAMK1D, CAMK4, CAP1, CAPN5, CAPRIN1, CAPRIN2, CAPZA1, CAPZB, CARD8, CASP10, CASP3, CASP8, CBFB, CBX1,
CBX3, CCAR1, CCDC146, CCDC22, CCDC25, CCDC69, CCDC71L, CCNA2, CCNB1, CCNB1IP1, CCNB2, CCNDBP1, CCNF, CCNI, CCNK, CCNL2, CCNY, CCS, CCT4, CCT8, CCZ1B, CD2, CD247, CD37, CD3E,
CD46, CD47, CD48, CD53, CD55, CD59, CD84, CD8A, CD96, CDC16, CDC20, CDC23, CDC25B, CDC42SE1, CDC42SE2, CDCA2, CDCA3, CDCA5, CDCA8, CDH23, CDH4, CDK11A, CDK11B, CDK5RAP3, CDK8,
CDK9, CDKN2C, CDKN3, CDV3, CELF2, CENPA, CENPF, CEP20, CEP41, CEP95, CES3, CES4A, CFDP1, CFH, CHFR, CHMP4B, CHMP5, CHMP7, CHTOP, CHURC1, CIAO1, CIAO2A, CIAPIN1, CIB1, CIRBP,
CKAP2L, CKAP5, CKS2, CLCN3, CLIC5, CLIP3, CLPTM1L, CLPX, CLSTN3, CLTC, CMTM3, CMTR1, CNDP2, CNOT11, CNOT8, CNPPD1, COASY, COG4, COMMD3, COPB1, COPB2, COPG2, COPS4, COPS5, COPS8,
COPS9, COPZ1, COQ5, COQ9, CORO1C, COX4I1, COX5A, COX6C, COX7A2L, COX7C, COXFA4, CPNE3, CPOX, CPSF3, CPT1B, CROCC, CRTAP, CRY1, CS, CSAD, CSDE1, CSNK1A1, CSNK1D, CSNK2A2, CSTB,
CSTF3, CTBP1, CTC1, CTDNEP1, CTDSP2, CTHRC1, CTNNA1, CTNNB1, CTR9, CTSS, CUL3, CUL4A, CWC15, CWC25, CXCR4, CXorf38, CXXC5, CYB561D1, CYB561D2, CYB5B, CYB5D1, CYP2U1, CYREN, CYRIB, CYTH2,
DAB2IP, DARS1, DAZAP2, DBF4B, DCAF11, DCAF12, DCAF5, DCAF6, DCAF7, DCAF8, DCTD, DCTN3, DCTN4, DCTN5, DDB1, DDHD2, DDIT4, DDX1, DDX17, DDX27, DDX39B, DDX3X, DDX3Y, DDX42, DDX46,
DDX47, DDX49, DDX5, DDX50, DDX6, DDX60L, DECR1, DEGS1, DELE1, DENR, DEPDC1B, DERL1, DGKA, DHRS7, DHX29, DHX40, DHX8, DHX9, DIAPH1, DIP2B, DIPK1A, DLGAP3, DLGAP4, DLGAP5, DLST,
DMAP1, DNAJA1, DNAJA2, DNAJB6, DNAJC11, DNAJC16, DNAJC4, DNAJC5, DNAJC8, DNMT3A, DPEP1, DPH5, DPP3, DPP4, DROSHA, DSCAM, DSTN, DTD1, DTD2, DTX3, DUSP22, DUT, DYNC1I2, DYNC1LI2, DYNC2I1,
DYNLL1, DYNLL2, DZIP3, EAF1, EAPP, ECHS1, EDC3, EEF1A1, EEF1B2, EEF1G, EEIG1, EEIG2, EFCAB14, EFHC1, EFR3A, EGLN1, EGLN3, EI24, EID2, EIF1, EIF1B, EIF2A, EIF2AK1, EIF2AK4, EIF2B5,
EIF2D, EIF2S3, EIF3A, EIF3E, EIF3F, EIF3H, EIF3K, EIF3L, EIF3M, EIF4A3, EIF4B, EIF4EBP2, EIF4G2, EIF4H, EIF5B, ELAC1, ELMO2, ELOF1, ELOVL1, ELOVL5, ELP2, EML3, ENO1, ENOX2, ENPEP,
ENSA, ENTR1, ENY2, EPC1, EPHB1, EPHX2, EPSTI1, ERAL1, ERAP1, ERAP2, ERC2, ERCC3, ERCC5, ERG28, ERH, ERLIN2, ERMARD, ERV3-1, ESD, ESYT1, ESYT2, ETS1, EXD2, EXOC1, EXOC3,
EZR, FAF2, FAM120A, FAM168B, FAM217B, FASTKD1, FBL, FBLN2, FBN1, FBXL12, FBXL8, FBXO21, FBXO25, FBXO28, FBXO33, FBXO9, FBXW2, FCF1, FCSK, FDX1, FECH, FKBP1A, FKBP3, FKBP5, FLOT2,
FMNL1, FNBP1, FNBP4, FNDC3A, FOXJ3, FTH1, FTSJ3, FUS, FYB1, FYCO1, FYRD1, FYTTD1, FZD6, G3BP2, GAA, GABARAP, GABARAPL1, GABARAPL2, GABBR1, GALNT15, GALNT2, GBA2, GCSAM, GDI2, GDNF,
GET1-SH3BGR, GET3, GGA2, GGNBP2, GGPS1, GHITM, GID8, GIGYF2, GIMAP2, GIMAP6, GIMAP8, GIT2, GLCCI1, GLE1, GLG1, GLMP, GLRX, GLT8D1, GLUL, GLYAT, GM2A, GMFG, GMIP, GMPR2, GNA11,
GNA12, GNAI2, GNAS, GNB1, GNG5, GNPAT, GNPDA1, GNPTAB, GNS, GOLGA1, GOLGA3, GOLGA7, GOLGA8A, GOLGA8B, GOLPH3, GPBP1, GPBP1L1, GPCPD1, GPN1, GPR108, GRAMD4, GRB2, GRID1, GRINA, GRSF1,
GSDMB, GSK3B, GSR, GSTK1, GSTO1, GTF2A2, GTF2F1, GTF2H2C_2, GTF2H5, GTF2I, GTF2IRD2B, GTF3A, GTF3C2, GTF3C3, GTF3C6, GTPBP6, GTSE1, H2AZ1, H2AZ2, H3-3B, HACD2, HACD4, HADHA, HADHB, HAUS1,
HCLS1, HDAC1, HDAC6, HDGF, HECTD3, HEMGN, HENMT1, HGSNAT, HHIP, HINT1, HIPK1, HJURP, HKDC1, HLA-E, HLF, HMG20A, HMGB1, HMGB2, HMGB3, HMGCR, HMGCS1, HMGN1, HMGN2, HMMR, HNRNPA0,
HNRNPA1, HNRNPA2B1, HNRNPA3, HNRNPD, HNRNPDL, HNRNPH1, HNRNPH2, HNRNPH3, HNRNPK, HNRNPL, HNRNPLL, HNRNPM, HNRNPU, HNRNPUL2, HP1BP3, HPS3, HSD17B11, HSDL1, HSDL2, HSF4, HSP90AA1, HSPA4, HSPD1, HSPE1, IARS2,
IBTK, ICE1, IDH1, IDH3G, IFIH1, IFITM1, IFT140, IFT38, IFT52, IGBP1, IKBKB, IKBKG, IKZF1, IL10RB, IL2RG, IL32, IL7R, ILKAP, INPP4B, INSIG1, INTS1, INTS15, INTS3, INTS6L, INTS8,
IP6K1, IP6K2, IPO5, IPO8, IQGAP1, IQSEC1, IRAK4, ISCA1, ISG20, IST1, ITGAE, ITGB1BP1, ITK, ITM2A, ITM2C, ITSN2, JAGN1, JAK1, JAM3, JPH1, KAT2B, KAT5, KBTBD2, KBTBD4, KCNAB2,
KCNN4, KCTD1, KCTD10, KCTD18, KCTD20, KCTD21, KDELR1, KDM2B, KDM3A, KDM3B, KDM4C, KDM7A, KHDRBS1, KHNYN, KHSRP, KIAA1143, KIAA1191, KIDINS220, KIF11, KIF14, KIF20A, KIF20B, KIF23, KIF4A, KLF13,
KLF6, KLF9, KLHDC10, KLHDC2, KLHL27, KLHL36, KLHL6, KLHL9, KMT2E, KMT5B, KPNA2, KPNA3, KPNB1, KRI1, KRT10, KTN1, KYAT3, LAMP1, LAMP2, LAMTOR4, LAPTM5, LARP7, LASP1, LAX1, LDB2,
LDHA, LDHB, LDHD, LDLRAD4, LENG8, LEPROT, LETMD1, LGALS8, LIAT1, LITAF, LIX1L, LMBR1L, LMNB1, LPAR2, LPCAT1, LPCAT3, LPXN, LRRC1, LRRC23, LRRFIP1, LSG1, LSM14A, LSM5, LSM6, LSP1,
LTAP1, LTB4R, LTV1, LUC7L, LUC7L2, LUC7L3, LY96, LZIC, MACO1, MAEA, MAFK, MAGED1, MAGEF1, MAGI1, MAGOHB, MAGT1, MAML1, MAN1A1, MAN1A2, MAN2A2, MANBA, MAP10, MAP1LC3B, MAP2K6, MAP2K7,
MAP4, MAPK1, MAPK11, MAPK14, MAPKAP1, MAPRE1, MARCHF5, MARCHF6, MARCHF8, MARF1, MARK3, MASP2, MAT2A, MATCAP1, MAX, MBD1, MBIP, MBTD1, MCL1, MCM3AP, MCUB, MDC1, MDH1, MEAF6, MEAK7,
MED10, MED14, MED23, MED4, MEF2A, MEN1, METAP1, METTL17, METTL23, METTL3, METTL9, MFAP1, MFSD1, MFSD11, MGAT4B, MICALL2, MICOS10, MICU2, MIOS, MKNK1, MKRN1, MKRN3, MMAA, MMADHC, MOAP1,
MOCS2, MON1B, MORF4L1, MORF4L2, MPC2, MPHOSPH8, MPPE1, MPZL1, MRFAP1, MRFAP1L1, MRPL1, MRPL12, MRPL16, MRPL45, MRPL58, MRPL9, MRPS10, MRPS35, MRS2, MSI2, MSL1, MSL2, MSL3, MSN, MTA3,
MTERF2, MTFR1L, MTIF3, MTMR1, MTMR3, MTMR4, MTNAP1, MTPN, MUC4, MXD4, MYD88, MYG1, MYL12B, MYO1B, NAA35, NAA40, NACA, NADSYN1, NAP1L1, NAP1L4, NAT10, NAXD, NBPF12, NBR1, NCAPD2,
NCAPG2, NCBP2, NCKAP1L, NCOA4, NCOA5, NDFIP1, NDUFA1, NDUFA10, NDUFA2, NDUFAB1, NDUFB1, NDUFB4, NDUFC2, NDUFS6, NDUFV2, NEK2, NEK9, NELFCD, NEURL4, NFATC2IP, NFIL3, NFKB1, NFYA, NGLY1, NIPAL3,
NIPBL, NIPSNAP1, NKTR, NLRP2B, NLRP4, NMI, NMRK1, NMT1, NNT, NOC2L, NOL3, NOL8, NONO, NOTCH2, NPAS2, NPEPL1, NPEPPS, NPIPB15, NPIPB4, NPM1, NR3C1, NRDC, NREP, NRN1, NSA2,
NSMAF, NT5C2, NUB1, NUBP2, NUCKS1, NUDT22, NUP133, NUP160, NUP50, NUSAP1, NXF1, NXPE3, OARD1, OAS2, OCIAD1, OFD1, OGA, OGT, OLA1, OPN3, ORMDL3, OS9, OSBP, OSBPL3, OSBPL5,
OSBPL7, OSER1, OSTC, OTUB1, OXA1L, OXNAD1, OXSR1, P2RY10, P4HA1, PABIR2, PABPC1, PABPC1L, PABPC4, PABPN1, PACS1, PACSIN1, PAFAH1B1, PAFAH2, PAIP2, PALM2AKAP2, PAN3, PAPSS1, PARK7, PARL, PARP11,
PARP15, PARP4, PARP6, PATL1, PAXIP1, PBK, PBX2, PBXIP1, PCBP1, PCBP2, PCED1A, PCGF3, PCMT1, PCMTD2, PCSK4, PCTP, PCYOX1, PDAP1, PDCD2, PDCD6, PDCD6IP, PDE7A, PDPR, PDXK, PEBP1,
PECAM1, PEX11B, PEX19, PEX2, PEX5, PFDN1, PFDN5, PFKFB2, PFKFB3, PGAM4, PGAP2, PGAP3, PGK1, PGRMC2, PHC1, PHF11, PHF8, PHYH, PHYKPL, PIAS3, PIGB, PIGG, PIGP, PIGS, PIGY,
PIK3C3, PIK3IP1, PIK3R1, PIK3R5, PIK3R6, PILRB, PIP4K2A, PIP4K2B, PIP4K2C, PITPNA, PITRM1, PKM, PKN2, PLCB2, PLCG1, PLCL2, PLEKHA2, PLEKHB2, PLIN3, PLK1, PLP2, PLPBP, PLPP6, PLRG1, PLXDC1,
PLXND1, PMVK, PNISR, PNKD, PNN, PNPLA8, POFUT2, POGLUT3, POLDIP3, POLG2, POLI, POLR1D, POLR2A, POLR2B, POLR2G, POLR3GL, POM121C, PON1, PON2, PPA1, PPHLN1, PPID, PPIL2, PPP1CC, PPP1R11,
PPP1R21, PPP1R7, PPP1R8, PPP2CA, PPP2CB, PPP2R2D, PPP2R3C, PPP2R5A, PPP2R5B, PPP2R5C, PPP2R5D, PPP2R5E, PPP3CB, PPP3R1, PPP6C, PPT1, PRDX3, PRDX5, PRKAR1A, PRKAR2A, PRKCA, PRKCB, PRKCD, PRKCE, PRKCH,
PRMT2, PRORP, PRPF38A, PRPF38B, PRPSAP1, PRR11, PRR13, PRUNE1, PSMA1, PSMA2, PSMA4, PSMA5, PSMA6, PSMB1, PSMB2, PSMB4, PSMB7, PSMB8, PSMC2, PSMC6, PSMD11, PSMD14, PSMD2, PSMD5, PSMD6,
PSME3, PSME3IP1, PTCD3, PTDSS1, PTGER2, PTGR3, PTK7, PTMA, PTMS, PTP4A2, PTPN1, PTPN11, PTPN3, PTPRC, PTTG1IP, PWP1, PXDN, PYURF, QARS1, R3HDM4, RAB14, RAB1A, RAB35, RAB37, RAB43,
RAB4A, RAB5B, RAB7A, RABL2A, RABL2B, RABL3, RACGAP1, RAD21, RAD23B, RAD52, RADX, RALA, RALB, RALGPS1, RAN, RANBP10, RAP1GDS1, RARS1, RASA3, RASGRP1, RASSF2, RASSF3, RBBP6, RBIS, RBL2,
RBM17, RBM39, RBM5, RBM6, RBM8A, RBMX, RBMX2, RBX1, RCAN1, RCAN3, RCBTB1, RCBTB2, RCOR1, RCOR3, RCSD1, RDH10, RECQL, RELCH, RER1, RETREG2, RGL2, RGPD1, RGPD3, RGS10, RGS18,
RHOA, RHOBTB1, RHOF, RHOU, RIMBP2, RING1, RIOK3, RIPOR2, RMDN1, RMP64, RNASE1, RNASE3, RNF10, RNF114, RNF138, RNF139, RNF14, RNF145, RNF149, RNF166, RNF170, RNF185, RNF20, RNF7, RNLS,
RNMT, ROCK1, RPL10A, RPL12, RPL13A, RPL14, RPL15, RPL17-C18orf32, RPL19, RPL21, RPL22, RPL22L1, RPL23, RPL26, RPL26L1, RPL27, RPL27A, RPL3, RPL30, RPL31, RPL34, RPL35A, RPL36A, RPL39, RPL4,
RPL41, RPL5, RPL6, RPL7, RPL7A, RPL9, RPS12, RPS13, RPS14, RPS16, RPS18, RPS21, RPS23, RPS24, RPS25, RPS27, RPS27A, RPS29, RPS3A, RPS4Y1, RPS5, RPS6, RPS7, RPS8, RPS9,
RPSA, RRAGA, RRAGC, RRP1B, RSAD1, RSAD2, RSL1D1, RSL24D1, RSPRY1, RSRP1, RTF1, RTF2, RUFY1, RUMY2, RUNX2, S100PBP, SAMD9, SAMD9L, SAP18, SAP30BP, SAP30L, SAR1A, SARAF, SASH3, SATB1,
SAYSD1, SBK1, SCCPDH, SCGB1D1, SCPEP1, SDAD1, SDHC, SEC11A, SEC14L1, SEC22C, SEC23IP, SEC31A, SEC31B, SEC61A2, SEC63, SELENOF, SEM1, SEMA4D, SENP2, SEPHS1, SEPHS2, SEPSECS, SEPTIN1, SEPTIN2, SEPTIN6,
SEPTIN8, SEPTIN9, SERINC1, SERINC3, SERPINB1, SET, SF1, SF3A3, SF3B1, SF3B2, SF3B4, SF3B6, SFMBT1, SFPQ, SFTPA2, SGPL1, SH2D1A, SH3GLB1, SH3KBP1, SHCBP1, SIDT2, SIGLEC6, SIRAL2, SIRT7, SKIC8,
SKP1, SLA2, SLAMF6, SLC11A2, SLC14A1, SLC18A2, SLC18B1, SLC25A12, SLC25A20, SLC25A3, SLC25A43, SLC25A5, SLC2A11, SLC35A1, SLC35A4, SLC35B4, SLC35D1, SLC35E2B, SLC35F3, SLC38A7, SLC39A11, SLC39A7, SLC40A1, SLC44A2, SLC46A3,
SLC6A6, SLC71A2, SLC7A6, SLC9A8, SLCO3A1, SLFN13, SLFN5, SLTM, SMAP1, SMAP2, SMARCAL1, SMARCC2, SMARCD1, SMARCE1, SMG1, SMIM10L1, SMIM11, SMIM20, SMIM24, SMIM26, SMIM3, SMPD1, SNAP23, SND1, SNN,
SNRPA1, SNRPB2, SNTB2, SNU13, SNX1, SNX17, SNX6, SOAT2, SOCS2, SOD1, SON, SORT1, SOX4, SP100, SPAG5, SPATA13, SPCS1, SPCS2, SPDL1, SPG7, SPPL3, SPRING1, SPTAN1, SQLE, SQOR,
SRFBP1, SRGN, SRI, SRP68, SRP72, SRPK2, SRSF2, SRSF3, SRSF4, SRSF5, SRSF6, SRSF7, SRSF9, SSBP3, SSR2, ST13, ST3GAL6, ST6GAL1, STAC3, STAG2, STARD7, STAT2, STAT4, STAT5B, STAT6,
STIM1, STING1, STK11IP, STK16, STK36, STK38, STMN1, STN1, STRADB, STT3B, STX16, STX17, STX2, STX4, STX6, STXBP2, STYXL1, SUCLG1, SUCLG2, SUDS3, SUGP2, SULT1A3, SUMF2, SUMO2, SUN1,
SUPT20H, SUPT5H, SUPT7L, SURF1, SUV39H1, SYCP2, SYNE1, SYNGAP1, SYNJ2, SYNRG, TAB2, TAC4, TACC1, TACC3, TADA2B, TAF15, TAF4, TAF5L, TAF7, TAFAZZIN, TAGAP, TAMALIN, TARBP1, TARDBP, TARP,
TASOR, TAX1BP1, TBC1D4, TBC1D9B, TBCD, TCAF1, TCF7, TCP11L2, TDG, TDP2, TDRD9, TDRKH, TECPR1, TENT4A, TERF2IP, TEX261, TFB2M, TFCP2, TGDS, THAP12, THEMIS, THOC2, THUMPD1, TIAL1, TIMM17A,
TIMMDC1, TIRAP, TLE3, TM7SF3, TM9SF2, TMBIM6, TMCO1, TMED10, TMED2, TMEM120A, TMEM126A, TMEM131, TMEM14C, TMEM167B, TMEM230, TMEM248, TMEM254, TMEM258, TMEM43, TMEM50A, TMEM59, TMEM60, TMEM63A, TMEM70, TMEM87A,
TMEM87B, TMEM9B, TMF1, TMSB15B, TMSB4X, TMX2, TNFRSF21, TNFSF4, TNFSF8, TNKS, TNPO3, TOMM20, TOMM34, TOMM7, TOP1, TOP2A, TOP2B, TOR1B, TOR3A, TOX, TP53INP1, TPI1, TPM3, TPRG1L, TPT1,
TPX2, TRAF3IP3, TRAF5, TRANK1, TRAPPC1, TRAPPC11, TRAPPC2L, TRAPPC3, TRAPPC8, TRERF1, TRIB2, TRIM14, TRIM25, TRIM52, TRIM56, TRIM6-TRIM34, TRIM66, TRIM71, TRIP12, TROAP, TSC22D3, TSHZ1, TSLIG3A, TSPAN5, TSPAN7,
TSPYL4, TTC24, TTC9C, TTLL3, TTYH2, TUBB, TUBGCP6, TUG1, TUSC2, TXNDC12, TXNIP, TXNL4B, TYMS, TYW3, U2AF1, UBA52, UBA7, UBAC2, UBAP1, UBASH3B, UBE2C, UBE2D2, UBE2F, UBE2G1, UBE2H,
UBE2J1, UBE2J2, UBE2L3, UBE2N, UBE2O, UBE2R2, UBE2V1, UBE3B, UBE4A, UBE4B, UBFD1, UBL3, UBL5, UBP1, UBR2, UBTD2, UBXN4, UCP2, UFC1, UFL1, UFSP2, UGP2, ULK1, UNC119B, UNC50,
UPF3A, UPK3BL1, UQCRC2, UQCRH, USB1, USP22, USP24, USP3, USP4, USP7, USP9Y, UTP14A, UTP18, UTP3, UVSSA, VAMP2, VCP, VDAC1, VDAC2, VDAC3, VEZF1, VGLL4, VHL, VIM, VIPR2,
VNN2, VPS13C, VPS16, VPS26A, VPS26B, VPS26C, VPS33A, VPS39, VPS4B, VRK3, VTI1B, WAPL, WAS, WASF2, WASHC2A, WASHC2C, WASHC5, WBP1, WBP11, WBP1L, WBP2, WDR1, WDR11, WDR19, WDR26,
WDR37, WDR41, WDR45B, WDR82, WDSUB1, WIPF1, WIPF2, WIPI2, WSB1, WTAP, XPNPEP2, XPO1, XRCC5, XRCC6, XRN2, YBX2, YIPF1, YJEFN3, YKT6, YME1L1, YPEL5, YTHDC1, YTHDF2, YWHAB, YWHAE,
YWHAQ, YWHAZ, ZACN, ZBTB18, ZBTB40, ZBTB5, ZBTB7A, ZC3H11A, ZC3H13, ZC3H7A, ZC3HAV1, ZCCHC14, ZCCHC3, ZCWPW1, ZDHHC18, ZDHHC23, ZFAND2B, ZFAND3, ZFAND5, ZFC3H1, ZFP36L2, ZFP91, ZFTA, ZKSCAN1, ZKSCAN4,
ZKSCAN5, ZMAT1, ZMAT2, ZMYM3, ZNF12, ZNF140, ZNF146, ZNF160, ZNF211, ZNF212, ZNF22, ZNF23, ZNF266, ZNF277, ZNF281, ZNF304, ZNF32, ZNF322, ZNF384, ZNF395, ZNF423, ZNF44, ZNF45, ZNF496, ZNF512,
ZNF512B, ZNF518B, ZNF558, ZNF655, ZNF664, ZNF671, ZNF700, ZNF701, ZNF761, ZNF776, ZNF827, ZNF84, ZSCAN29, ZSCAN32, ZWILCH

Down-regulated or lower (368):
AARS1, ABCC11, ACACB, ACOT11, ACRV1, ACTA2, ACTN1, ACVR2A, ADAM32, ADAM9, ADAMTSL3, ADGRF1, ADM2, AEN, AFG2A, AHI1, AKT3, ANGPT2, ANKRD33B, ANKRD36, ANKRD36C, ANXA3, ARAP2, ARHGAP12, ARHGAP21,
ARL6IP6, ARSG, ASCC3, ASS1, ASTN2, ATAD2, ATAD5, ATF3, ATF5, ATP10B, ATP8B1, ATXN2, BACE2, BARD1, BBC3, BCAT1, BCHE, BCL11A, BLOC1S6, BRAF, BRCA2, BRIP1, C5, C5AR1, C5orf58,
CACNA1A, CALCRL, CC2D2A, CCDC15, CCDC171, CCDC30, CD1B, CD1E, CD300A, CD40LG, CDC6, CDPF1, CEBPG, CEP128, CFAP54, CFAP97D1, CHAC1, CHAF1A, CIMIP2A, CITED2, CLSPN, CNTLN, COXFA4L2, CRACD, CRX,
CSKMT, CSPP1, CXCR6, DAPK2, DDB2, DDIT3, DIAPH2, DIAPH3, DMD, DNAJB7, DPF3, DTL, DTX1, DUSP12, DUSP6, E2F1, EDEM3, EGR1, EHD4, EIF2S2, EIF4EBP1, ELMO1, EPAS1, ERBB3, ERCC8,
ERN1, ERVW-1, ESYT3, ETV5, EXO1, FAM241A, FANCA, FANCB, FANCL, FANCM, FASN, FAXDC2, FGD6, FGFR1, FICD, FN1, FOS, FOSB, FOXL2NB, FRK, FRMD4A, FRMD5, FXYD2, GARS1, GASK1A,
GBP5, GIMAP5, GINS2, GPT2, GREB1L, GRPEL2, GUCY1A2, GXYLT2, H1-2, H1-3, H2AC11, H2AC6, H2BC14, H2BC15, H2BC21, H2BC5, H2BC9, H3-7, H3C7, H4C15, HDAC9, HECA, HELLS, HMBS, HSPA1B,
HSPA9, IARS1, ID1, ID2, ID3, IER3, IER5L, IFTAP, IGFL4, IGSF9, IL21R, IL23R, INSYN2B, INTU, IRF1, ITGA1, ITPR2, JSRP1, JUN, KCNAB1, KCNB1, KCNC4, KCNK12, KCNMB1, KDM5B,
KIAA1328, KIF21B, KLB, KLHL33, KMT2A, KNTC1, LAMB1, LCOR, LCORL, LOC102724023, LONRF2, LOXL4, LRP8, LRRC37A3, LRRC4, LRRC75A, LYL1, LZTFL1, MAFB, MANSC1, MARCHF3, MARS1, MCF2L2, MCM10, MCM5,
MCM7, MCM8, MDM2, MED12L, MEGF11, MIPOL1, MKRN2OS, MMS22L, MORC4, MSH6, MTAP, MTHFD1L, MTHFD2, MTNR1A, MYB, MYBL1, MYLK3, NANOS1, NAV3, NCR3LG1, NEB, NECAB3, NEDD4, NEK5, NIBAN1,
NKAIN3, NMNAT3, NOPCHAP1, NUFIP2, NUP35, OAS1, OMD, OR14J1, OR2A5, OR2AG1, OR2AT4, OR4F17, OR5AS1, ORC6, P2RY14, PCDH11X, PCDHA4, PCK2, PDE4DIP, PELO, PHACTR3, PHF3, PHGDH, PLEKHA5, PLN,
PMAIP1, POLA1, POU5F2, PPFIBP1, PPIL6, PPM1D, PPP1R15A, PPY, PSAT1, PTCH2, PTRH2, PUM3, PYCR1, QSER1, RAB26, RAB3IP, RAD51B, RAD51C, RASSF9, RBPMS, RFC4, RGMA, RGS2, RGS6, RGS7,
RHEX, RND3, RNF152, RPS6KA5, RSRC1, RTTN, SATL1, SCEL, SCN7A, SCN9A, SCUBE3, SEC14L4, SERPING1, SESN2, SETD6, SETD7, SFMBT2, SGK1, SHISA9, SHMT2, SHPRH, SLC1A4, SLC28A2, SLC38A1, SLC3A2,
SLC6A15, SLC6A20, SLC6A9, SLC7A1, SLC7A11, SLC7A5, SNAP25, SOCS3, SOD2, SPATA31G1, SPECC1, SPNS3, SPRY4, STK24, STON2, STS, SULT1B1, TAF2, TARS1, TAS2R19, TAS2R30, TBC1D31, TBC1D32, TBC1D8B, TBC1D9,
TFPI, TIRAP, TMEM132D, TMEM212, TMEM268, TNFRSF8, TNFSF10, TRABD2A, TRAF3IP2, TRARG1, TREML2, TRIB3, TRNT1, TVP23C-CDRT4, ULBP1, USP37, UTP25, UTRN, VCAN, VRK1, VSIG4, WDR17, WDR31, WDR76, WWOX,
XNDC1N, XPOT, XRCC2, ZBTB8B, ZFHX3, ZFP36L1, ZNF460, ZNF519, ZNF644, ZNF66, ZNF662, ZNF695, ZNF704, ZNF718, ZNF724, ZNF726, ZNF774, ZNF91
